# Genes Down-Regulated Upon Heat Shock In Quadriceps Of R6/2 Mice GSE95602

Organism: Mus musculus
Source: Enrichr library HDSigDB Mouse 2021
Set type: gene signatures collected for Huntington's disease research
Resource: https://www.hdinhd.org/

Genes (25):
- Arhgap18 (Rho GTPase activating protein 18)
- Cdx4 (caudal type homeobox 4)
- Cpn1 (carboxypeptidase N, polypeptide 1)
- Oprl1 (opioid receptor-like 1)
- Kctd11 (potassium channel tetramerisation domain containing 11)
- Rarb (retinoic acid receptor, beta)
- Chtf8 (CTF8, chromosome transmission fidelity factor 8)
- Kctd7 (potassium channel tetramerisation domain containing 7)
- Cplx4 (complexin 4)
- Crocc (ciliary rootlet coiled-coil, rootletin)
- Neurog2 (neurogenin 2)
- Crebl2 (cAMP responsive element binding protein-like 2)
- Zmynd10 (zinc finger, MYND domain containing 10)
- Nkx2-3 (NK2 homeobox 3)
- Foxn4 (forkhead box N4)
- F10 (coagulation factor X)
- Slc22a8 (solute carrier family 22 (organic anion transporter), member 8)
- Hsd3b9 (hydroxy-delta-5-steroid dehydrogenase, 3 beta- and steroid delta-isomerase 9)
- Gdpd2 (glycerophosphodiester phosphodiesterase domain containing 2)
- Tmem59l (transmembrane protein 59-like)
- Lamp5 (lysosomal-associated membrane protein family, member 5)
- Pbxip1 (pre B cell leukemia transcription factor interacting protein 1)
- Apoa4 (apolipoprotein A-IV)
- Tafa1 (TAFA chemokine like family member 1)
- Pls1 (plastin 1 (I-isoform))

Study: GSE95602
